BRD-K18595892_1-{[2-(4-chlorophenyl)-5-methyl-1,3-oxazol-4-yl]methyl}-N-[2-(dipropylamino)ethyl]piperidine-4-carboxamide_HA1E_24.0_h_10.0_um
Homo sapiens, Harmonizome dataset LINCS L1000 CMAP Signatures of Differentially Expressed Genes for Small Molecules

Set type: small molecule perturbation
Association: gene-small molecule associations by differential expression of gene following small molecule perturbation
Measurement: gene expression by L1000 assay

Increased expression (71):
1060P11.3, ABCC4, ALDOC, ATP2B1, CCN3, CDKN1A, CYP51A1, DHCR24, DHCR7, EBP, ELOVL6, EPHX1, ERG28, ETV1, FADS1, FADS2, FASN, FBN2, FDFT1, FDPS, FXYD2, GNPDA1, GPNMB, GRN, GUCY1B1,
HMGCR, HMGCS1, HMOX1, HNRNPH2, HSD17B7, IDI1, IDS, INSIG1, LDLR, LIPA, LPIN1, MSMO1, MTSS1, NEU1, NPC1, NRGN, NSDHL, PDE2A, PENK, PSD3, RNASE1, S100A8, SC5D, SCD, SCG5,
SDC1, SERPINE2, SPP1, SQLE, SQSTM1, STAP2, STUB1, STXBP1, TECR, TFAP2A, TFPI, TM7SF2, TMEM97, TNNT1, TNS3, TPP1, TSC22D1, TSC22D3, TYRP1, VAT1, WBP2

Decreased expression (55):
ABL1, ADAM19, AKAP12, ANXA1, ARHGDIB, CCL2, CCND2, CDC42, CXCL1, CXCL8, DDX21, DICER1, DKK1, DLC1, DUOX2, EDN1, EPB41L3, F3, FABP5, FBP1, FERMT2, GBP1, GPRC5A, HES1, HSPB8,
ID1, ID3, ISG15, JCHAIN, KANK1, LOX, MX1, MXRA5, NELL2, PALLD, PDGFA, PDLIM5, PHACTR2, PLOD2, RAB25, RARRES1, RCAN1, RIOX2, RRS1, SAMD4A, SELL, SOX9, SPINK1, STC2, TENT5A,
TFF1, TFPI2, WWP1, YTHDF1, YWHAE
